Organism: Homo sapiens
Source: Harmonizome dataset CM4AI KOLF21J CRISPRi Gene Perturbation Atlas
Set type: gene perturbation
Association: gene-gene perturbation associations by differential expression of gene A following perturbation of gene B
Measurement: gene expression by RNA-seq

Increased expression (233):
ST6GALNAC2, CD34, OR6B1, NPC1L1, CLEC2B, SPINT4, C5orf46, ZNF705D, NLRP3, R3HDML, MEIG1, TINAG, HNF1B, GYS2, CCDC42, NWD1, FAM9C, PARVG, GATA1, LPO, DNAH8, ASAH2, LAMP3, SKOR2, CYP2C19,
CBFA2T3, PNLIPRP2, PXT1, ALX4, TRPM2, RTN4RL1, GC, ANGPTL3, RSPH4A, PF4V1, IFNE, IL10RA, SPEM1, MGAT4D, LTB, TAS2R13, GPR132, IL15RA, DNASE1L2, DMP1, OSGIN1, TNFSF15, OSR2, FAM90A11, CLDN9,
SLC46A2, ACTL10, FOXL1, CFHR5, GPR75, HBA2, ACTRT1, FAM167A, IL12RB1, SACK1A, ULBP1, SLC9A3, THRSP, MOGAT3, FABP12, CCDC38, DLL4, SHD, NPIPA7, ATOH7, REN, CCR8, SLC12A3, EXOC3L4, PAX2,
FOXI2, XCL2, NFAM1, GRIA2, LBP, OVGP1, CT55, NT5DC4, TG, FGB, LY96, TEX11, KLK12, OIT3, LRRK2, PPDPFL, TEKT5, CRHR1, RSPH10B, CCDC27, TRIM55, CD244, TAF7L, KCNF1, NTN5,
PRSS37, CCDC170, GOLGA8H, SPMIP10, KIF1C-AS1, PRRT1B, HPGDS, CIMAP1B, H2BK1, TYR, CLEC1A, CD28, BCL2L15, CISH, PGR, MDFIC2, CTSS, TAGAP, TDRD10, AMER3, NGB, TIGIT, CABP7, APOF, ZNF366,
MAGEA2B, LRRC43, AKR1B10, KRT17, OTOF, ROPN1L, AMER2, LPAR5, FADS6, PTGDR, AGR2, IL12A, TSPAN32, HSPB2, BRDT, APLNR, CCN4, DIPK1C, KLF9, KLF2, EMX2, CAMK2A, GML, GARIN6, CXCR2,
ERVW-1, C11orf91, RSPH10B2, HAO2, CCDC198, DNAH12, OXGR1, NPFFR1, TEX46, CIMAP2, TEX29, C2, CD74, TSPYL1, CALM1, ALKBH7, AKIP1, CYSTM1, TTC1, ZNF24, PLAT, INHA, NDUFB5, H2BC13, HDHD5,
LRRC59, MTX1, SAMSN1, GOT2, RCSD1, KCNJ3, TSHZ3, HSPA9, KPNA4, SRSF6, TAF12, RAB9A, DHX36, TCF25, POLA2, EIF2AK1, KLK14, IFIT1, DNAI7, STN1, CD101, TSHZ1, GEMIN7, CCT3, SPINK9,
DGCR6, LIF, TBX10, FRMD1, IER3IP1, ARIH1, TEX261, HOMER3, SQLE, PLBD1, PLOD1, MAPK8IP3, LRIF1, MRGBP, RAP2C, SETBP1, MCM3, ERAP1, MEGF9, ELOB, SMARCA5, PLCB3, UCP2, ZNF419, NUDT7,
COX5B, SWT1, ARMCX1, ITFG1, LNP1, CERCAM, JHY, SLC35G2

Decreased expression (110):
CD200R1, CCDC110, MROH5, CPXM1, FRMPD1, DCLK3, FAM107A, LRRC73, APOBEC3H, EDN1, FOXD1, PLA2G4B, ZNF471, OR14A2, NFE2, BRINP2, APOL6, SFTPB, NOTUM, SHE, IDUA, FAM90A1, CNR2, NCR1, CPLANE2,
CFAP100, ITGB7, SPATA9, ERVV-2, FAM177B, PROZ, LAMB4, PEAK3, TBC1D31, EMILIN2, TMEM61, CATSPERQ, B4GALT4, RB1CC1, CTSV, HACL2, TSPYL2, EFS, ATP6V1C1, CDH9, OTOA, KCNE3, METTL1, KIF23, FZD8,
RBPJ, ALG10, SIK3, RETSAT, FSIP1, RAD54L2, GRM8, VIM, TMEM272, ELP4, C4orf50, WFDC10B, DR1, ZNF256, ZNF521, JOSD2, ZNF296, POLR3G, DDHD1, INSL6, CDK5RAP2, ZBTB25, CENATAC, TLCD5, NT5M,
MYO15A, PTPN11, ZFP36, STX2, SLC38A9, NCSTN, ST3GAL3, DUSP18, FHIT, CCDC167, ECI2, ZSCAN12, EFNA5, ACHE, LAMC3, CENPL, SKP1, N4BP2, GTSE1, BCL2L11, PGGHG, ARHGAP42, WIPF2, ACTC1, ELMOD3,
KIF21B, SH3YL1, KDELR1, MCRS1, HSD17B6, RANBP17, MT1X, EDRF1, METTL25, FDXR

Gene list: GCLM
glutamate-cysteine ligase, modifier subunit. Glutamate-cysteine ligase, also known as gamma-glutamylcysteine synthetase, is the first rate limiting enzyme of glutathione synthesis. The enzyme consists of two subunits, a heavy catalytic subunit and a light regulatory subunit. Gamma glutamylcysteine synthetase deficiency has been implicated in some forms of hemolytic anemia. Alternative splicing results in multiple transcript variants encoding different isoforms. [provided by RefSeq, Apr 2015] (NCBI Entrez Gene Database, 2730)
